Gene list: LJP005 MCF7 24H-geldanamycin-0.04
Species: Homo sapiens
Database: Enrichr library LINCS L1000 Chem Pert
Set type: genes differentially expressed after treatment with a drug or compound
Resource: https://clue.io/

Up-regulated or higher (37):
- BPIFA1 (BPI fold containing family A member 1)
- CFB (complement factor B)
- CYP4B1 (cytochrome P450 family 4 subfamily B member 1)
- DDIT4 (DNA damage inducible transcript 4)
- DPYD (dihydropyrimidine dehydrogenase)
- GUSBP11 (GUSB pseudogene 11)
- HLA-DPA1 (major histocompatibility complex, class II, DP alpha 1)
- HSPA1A (heat shock protein family A (Hsp70) member 1A)
- IGHD (immunoglobulin heavy constant delta)
- IGHM (immunoglobulin heavy constant mu)
- IGKC (immunoglobulin kappa constant)
- IGKV1-5 (immunoglobulin kappa variable 1-5)
- IGKV4-1 (immunoglobulin kappa variable 4-1)
- IGL (immunoglobulin lambda locus)
- IGLJ3 (immunoglobulin lambda joining 3)
- IGLL3P (immunoglobulin lambda like polypeptide 3, pseudogene)
- IGLV2-23 (immunoglobulin lambda variable 2-23)
- JCHAIN (joining chain of multimeric IgA and IgM)
- KRT18 (keratin 18)
- LDOC1 (LDOC1 regulator of NFKB signaling)
- LGALS3BP (galectin 3 binding protein)
- LIMCH1 (LIM and calponin homology domains 1)
- LUM (lumican)
- MAP2K5 (mitogen-activated protein kinase kinase 5)
- NEBL (nebulette)
- PAN2 (poly(A) specific ribonuclease subunit PAN2)
- PEG10 (paternally expressed 10)
- PFN2 (profilin 2)
- PGM1 (phosphoglucomutase 1)
- PPP1R3C (protein phosphatase 1 regulatory subunit 3C)
- PRUNE2 (prune homolog 2 with BCH domain)
- RFX5 (regulatory factor X5)
- ROBO1 (roundabout guidance receptor 1)
- SCGB1A1 (secretoglobin family 1A member 1)
- SLPI (secretory leukocyte peptidase inhibitor)
- SORL1 (sortilin related receptor 1)
- TMEM45A (transmembrane protein 45A)

Down-regulated or lower (34):
- SERPINE2 (serpin family E member 2)
- FEN1 (flap structure-specific endonuclease 1)
- FYN (FYN proto-oncogene, Src family tyrosine kinase)
- SYNGR3 (synaptogyrin 3)
- FABP5 (fatty acid binding protein 5)
- NID2 (nidogen 2)
- MAN1A1 (mannosidase alpha class 1A member 1)
- GDF15 (growth differentiation factor 15)
- F2RL1 (F2R like trypsin receptor 1)
- NPY1R (neuropeptide Y receptor Y1)
- SULT1C2 (sulfotransferase family 1C member 2)
- FKBP14 (FKBP prolyl isomerase 14)
- EPS8 (EGFR pathway substrate 8, signaling adaptor)
- CCNE2 (cyclin E2)
- HBB (hemoglobin subunit beta)
- TIAM1 (TIAM Rac1 associated GEF 1)
- MDK (midkine)
- SPP1 (secreted phosphoprotein 1)
- TUBB2A (tubulin beta 2A class IIa)
- DTL (denticleless E3 ubiquitin protein ligase adapter)
- CENPU (centromere protein U)
- FGFR3 (fibroblast growth factor receptor 3)
- PIK3R1 (phosphoinositide-3-kinase regulatory subunit 1)
- LOXL1 (lysyl oxidase like 1)
- APOD (apolipoprotein D)
- GRIA2 (glutamate ionotropic receptor AMPA type subunit 2)
- GLUL (glutamate-ammonia ligase)
- TCFL5 (transcription factor like 5)
- PHLDA2 (pleckstrin homology like domain family A member 2)
- CDC6 (cell division cycle 6)
- SCYL3 (SCY1 like pseudokinase 3)
- AREG (amphiregulin)
- PDE4B (phosphodiesterase 4B)
- EREG (epiregulin)
